Set: NUMB
Species: Homo sapiens
Database: Harmonizome dataset CM4AI KOLF21J CRISPRi Gene Perturbation Atlas
Description: numb homolog (Drosophila). The protein encoded by this gene plays a role in the determination of cell fates during development. The encoded protein, whose degradation is induced in a proteasome-dependent manner by MDM2, is a membrane-bound protein that has been shown to associate with EPS15, LNX1, and NOTCH1. Four transcript variants encoding different isoforms have been found for this gene. [provided by RefSeq, Jul 2008] (NCBI Entrez Gene Database, 8650)
Set type: gene perturbation
Association: gene-gene perturbation associations by differential expression of gene A following perturbation of gene B
Measurement: gene expression by RNA-seq

Increased expression (261):
FAM153A, ASPDH, BTC, CASP4, GRXCR2, CCNB3, TBX18, C8orf48, PDZD9, PROB1, LYVE1, SIGLEC9, TUBB8, SPAM1, SLC46A2, ZNF98, P2RY8, COL19A1, NTRK2, SLCO1B3, SIX2, IL4I1, STKLD1, GRHL1, CHADL,
NPPB, SERPINA10, SLC30A4, GABRA4, ANKK1, C1GALT1C1L, SPINK14, MUC22, NAA11, PTCD1, PTK6, LGALS4, CLCN1, ZAP70, C2orf78, SLC22A9, F2, CLEC5A, ASPA, PBOV1, GPR25, ADAD2, MYOM3, TCAF2, C9orf152,
KCNIP2, SLC28A3, CD68, TTLL2, FABP12, FAM9B, COXFA4L3, RNF227, TAFA3, MATCAP2, SMIM38, SMIM36, SMIM41, DERPC, CCDC9B, ELFN2, GIPC3, GBP6, GBP3, MPIG6B, SPDYE9, SPMIP11, SPMIP10, GNG14, LIPT2-AS1,
PNMA8C, H4C15, SPAAR, TMEM238L, MINDY4B, CFAP276, ITPRID1, CATSPERZ, ZAR1, ZNF521, NHLRC4, CCDC92, ZIC4, HPR, NXPE1, IRF7, TUBA3E, TMIE, KLHL33, PCDHA3, IZUMO1, RLBP1, TLR6, PGC, MGAM,
TBC1D3B, IQCF3, WNT16, XKRX, MYL10, HNF1A, NPIPB8, NPIPB7, IL1RN, BARX1, KCNT1, ATP13A4, FNDC9, BTNL3, BTNL8, ETNPPL, KNCN, CYSLTR1, KLF2, SLC6A17, CDH19, CLEC4C, CYS1, ODF1, LYG2,
UBQLNL, FNDC8, UBFD1, CTF1, TMEM132D, ERICH3, RAD21L1, EDN2, NXNL2, EXTL1, CST1, EHF, AUH, ANKRD20A1, KLK11, ORM2, RBBP8NL, RASA4, C11orf42, SERPINB3, BHMT, CNR2, LRRN4, DRC7, GJC3,
GOLGA8R, ALDH3A1, CYTH4, EGR2, FAM135B, KLK5, SAPCD1, LY96, ITGB2, ACSBG2, TSPYL6, PENK, CTSW, SEL1L2, CCDC178, IRX5, GRAPL, TSKS, FXYD3, TRPM1, CETP, TBC1D21, MC5R, SUN3, NFE2,
ITPKA, C5AR2, POU3F2, CLPSL1, RNF224, TSACC, PPEF2, UGT1A7, A1CF, TMEM88, FGF9, CPO, PRSS21, LANCL3, GP1BA, TRIM29, PDCD1, IFIH1, TAS2R46, CD226, PURA, CATSPER4, PRIMA1, DPH1, SMIM18,
BMP2, FMNL2, PSMD5, STOX2, CCDC174, ARHGAP11A, PGS1, TATDN1, MYLK4, THOC7, SIX3, FBXO15, ZEB1, EIF4A3, CMIP, TRAFD1, PABPC1L2B, BRSK2, SNRPD2, LOC124903233, ZNF154, PDZD8, FBXL5, CAPRIN1, RSPRY1,
FAM111A, NDOR1, ACAD9, CCDC157, IGSF21, VPS13C, USP4, PCDHGA10, COX7A2, HNRNPF, SLCO1A2, CKS2, DUSP12, MEAF6, PRMT5, MPHOSPH6, FLOT1, CABLES1, MACROD1, SLC71A2, NME1, OSGEPL1, WDR82, USP27X, ADGRA2,
RNF14, MED11, REEP2, SYVN1, PRP4K, PAIP2, ATP1A2, NDRG2, ZNF608, NIBAN1, RAB35

Decreased expression (126):
- IARS2 (isoleucyl-tRNA synthetase 2, mitochondrial)
- NBPF15 (NBPF member 15)
- XKR5 (XK related 5)
- SLC25A20 (solute carrier family 25 member 20)
- MAN2A2 (mannosidase alpha class 2A member 2)
- PTPRS (protein tyrosine phosphatase receptor type S)
- SV2B (synaptic vesicle glycoprotein 2B)
- DOT1L (DOT1 like histone lysine methyltransferase)
- CTRL (chymotrypsin like)
- CCDC85A (coiled-coil domain containing 85A)
- GABRB3 (gamma-aminobutyric acid type A receptor subunit beta3)
- ZSCAN1 (zinc finger and SCAN domain containing 1)
- RAB3C (RAB3C, member RAS oncogene family)
- RUNDC3B (RUN domain containing 3B)
- ERVV-2 (endogenous retrovirus group V member 2, envelope)
- SP140L (SP140 like nuclear body protein)
- PCGF1 (polycomb group ring finger 1)
- NID2 (nidogen 2)
- C19orf85 (chromosome 19 open reading frame 85)
- TNNC1 (troponin C1, slow skeletal and cardiac type)
- ZKSCAN3 (zinc finger with KRAB and SCAN domains 3)
- ZNF823 (zinc finger protein 823)
- PLPPR2 (phospholipid phosphatase related 2)
- KLHL9 (kelch like family member 9)
- CCDC88B (coiled-coil and HOOK domain protein 88B)
- ZNF878 (zinc finger protein 878)
- PIP5K1B (phosphatidylinositol-4-phosphate 5-kinase type 1 beta)
- FAAH2 (fatty acid amide hydrolase 2)
- CPEB2 (cytoplasmic polyadenylation element binding protein 2)
- AADAT (aminoadipate aminotransferase)
- PKP3 (plakophilin 3)
- BTG2 (BTG anti-proliferation factor 2)
- CYP46A1 (cytochrome P450 family 46 subfamily A member 1)
- CCDC13 (coiled-coil domain containing 13)
- LEP (leptin)
- PEAR1 (platelet endothelial aggregation receptor 1)
- RNASE1 (ribonuclease A family member 1, pancreatic)
- SCIN (scinderin)
- CORIN (corin, serine peptidase)
- RAG2 (recombination activating 2)
- HYAL1 (hyaluronidase 1)
- KRT86 (keratin 86)
- ABCG5 (ATP binding cassette subfamily G member 5)
- PIERCE2 (piercer of microtubule wall 2)
- C6orf118 (chromosome 6 open reading frame 118)
- TUBB1 (tubulin beta 1 class VI)
- ZBTB42 (zinc finger and BTB domain containing 42)
- PRCD (photoreceptor disc component)
- HTR4 (5-hydroxytryptamine receptor 4)
- XK (X-linked Kx blood group antigen, Kell and VPS13A binding protein)
- RGS11 (regulator of G protein signaling 11)
- NLRC5 (NLR family CARD domain containing 5)
- ALAS2 (5'-aminolevulinate synthase 2)
- ZMYND12 (zinc finger MYND-type containing 12)
- INSL3 (insulin like 3)
- RERGL (RERG like)
- CDK20 (cyclin dependent kinase 20)
- TRAM1L1 (translocation associated membrane protein 1 like 1)
- ASTL (astacin like metalloendopeptidase)
- EIF2B5 (eukaryotic translation initiation factor 2B subunit epsilon)
- ZNF276 (zinc finger protein 276)
- RTKN2 (rhotekin 2)
- SCX (scleraxis bHLH transcription factor)
- NUMB (NUMB endocytic adaptor protein)
- PPIL4 (peptidylprolyl isomerase like 4)
- CADM2 (cell adhesion molecule 2)
- EFCAB6 (EF-hand calcium binding domain 6)
- NBEA (neurobeachin)
- MTUS2 (microtubule associated scaffold protein 2)
- CREM (cAMP responsive element modulator)
- MAP9 (microtubule associated protein 9)
- MED7 (mediator complex subunit 7)
- FN3KRP (fructosamine 3 kinase related protein)
- LRRC8D (leucine rich repeat containing 8 VRAC subunit D)
- EIF2D (eukaryotic translation initiation factor 2D)
- ETFBKMT (electron transfer flavoprotein subunit beta lysine methyltransferase)
- SEMA3B (semaphorin 3B)
- FICD (FIC domain protein adenylyltransferase)
- PARL (presenilin associated rhomboid like)
- PPP1R15A (protein phosphatase 1 regulatory subunit 15A)
- ALDH1A1 (aldehyde dehydrogenase 1 family member A1)
- PI4K2A (phosphatidylinositol 4-kinase type 2 alpha)
- WDR72 (WD repeat domain 72)
- SPDYE16 (speedy/RINGO cell cycle regulator family member E16)
- RGS22 (regulator of G protein signaling 22)
- RAMACL (RNA guanine-7 methyltransferase activating subunit like)
- PRRT1 (proline rich transmembrane protein 1)
- AMIGO2 (adhesion molecule with Ig like domain 2)
- RAPH1 (Ras association (RalGDS/AF-6) and pleckstrin homology domains 1)
- AVPI1 (arginine vasopressin induced 1)
- RBM11 (RNA binding motif protein 11)
- SLC66A2 (solute carrier family 66 member 2)
- PINX1 (PIN2 (TERF1) interacting telomerase inhibitor 1)
- RRP36 (ribosomal RNA processing 36)
- ERICH5 (glutamate rich 5)
- PSMB9 (proteasome 20S subunit beta 9)
- PTDSS1 (phosphatidylserine synthase 1)
- LUC7L3 (LUC7 like 3 pre-mRNA splicing factor)
- DOCK6 (dedicator of cytokinesis 6)
- NANOGP8 (Nanog homeobox retrogene P8)
- RALGAPA1 (Ral GTPase activating protein catalytic subunit alpha 1)
- KIAA0825 (KIAA0825)
- NLGN4X (neuroligin 4 X-linked)
- RNF145 (ring finger protein 145)
- ASPNAT (aspartate N-acetyltransferase)
- PASK (PAS domain containing serine/threonine kinase)
- ZNF92 (zinc finger protein 92)
- TUBA1C (tubulin alpha 1c)
- SGSM2 (small G protein signaling modulator 2)
- ITIH5 (inter-alpha-trypsin inhibitor heavy chain 5)
- HIVEP3 (HIVEP zinc finger 3)
- CRIM1 (cysteine rich transmembrane BMP regulator 1)
- CORO1B (coronin 1B)
- MAGED1 (MAGE family member D1)
- ARL17A (ARF like GTPase 17A)
- TOE1 (target of EGR1, exonuclease)
- TNRC18 (trinucleotide repeat containing 18)
- ATF6B (activating transcription factor 6 beta)
- TMEM132A (transmembrane protein 132A)
- ANK3 (ankyrin 3)
- CNTN1 (contactin 1)
- ATP6V1B2 (ATPase H+ transporting V1 subunit B2)
- VDAC3 (voltage dependent anion channel 3)
- ARHGEF6 (Rac/Cdc42 guanine nucleotide exchange factor 6)
- LOC107985101 (uncharacterized LOC107985101)
- CLASP2 (cytoplasmic linker associated protein 2)
